Interaction Mitoneet Naf-1 Cancer GSE87626 1
Homo sapiens, Enrichr library RNAseq Automatic GEO Signatures Human

Study: GSE87626
Set type: genes differentially expressed between conditions of a GEO RNA-seq study

Up-regulated or higher (250):
GSDMD, OSMR, NLGN4X, MAOB, KCNH7, NRP1, BAMBI, ARMCX4, CAPN2, KCNK2, NCOA1, KRT23, FSTL5, ADCY5, GPRC5A, BTC, GLA, GSTM1, CLDN1, TRIM38, NECAB1, NEDD9, SLC6A6, NECTIN3, NKX3-1,
C17orf58, LAMB3, TMSB4X, BMPER, FRMD5, SYTL2, CISD1, PSORS1C1, KIF13A, MACC1, C5AR2, STOX2, MYCL, FRMD3, COL21A1, CNNM2, CYP26B1, TMEM26, PRKD1, PLCL1, NFATC2, PLEKHS1, EGR1, MSMB, PKIA,
KLK13, NUDT7, ADGRF4, ABCC2, SLC16A1, TUBB3, PRSS23, DYRK1B, HSD17B11, RP11-642E20.3, PMP22, ACKR2, ATRNL1, SPTSSB, ADI1, HEG1, TNFAIP3, FUT8, A2M, GBP2, TCEAL9, TANC2, SGK1, LGALS3BP, FBXO32,
MTCO3P39, SOX2, APOL6, SERPINA3, OXTR, PZP2P, PMEPA1, MEIS2, SYTL5, SPATS2L, EPAS1, FHL2, PUDP, MUCL1, SAMD15, GLUL, DOCK10, SOX9, MAP3K1, IGSF1, NT5C2, HEY2, DPYD, PGR, MMP24OS,
ELOVL2, TNFSF10, TMEM178A, FHL1, STC2, KLK10, ZFP36L1, CALCR, TEX36, S100A9, APCDD1, DKK1, ABHD2, NXNL2, PAM, SORCS2, FIGN, RUNX1, SULF1, COL12A1, PDZK1, CADM1, KLK11, NTN4, TIMP3,
EPHA6, SLITRK6, OLA1P3, SFXN2, C1orf21, DTNA, HTR1E, KCNJ8, SCIN, MVP, RAB31, PAPSS2, PHLDA1, RP1L1, VAV3, OLFML2A, EGR3, DNMBP, FOSL2, SOCS2, CTF1, KLF4, CACNG4, CAPN8, TMEM64,
GPAT3, NRSN2, TRIP6, MT-ND3, TNFRSF11B, ANKRD35, NAALADL2, LGALS3, SGMS1, NBPF4, JAK1, ADCY1, PCDH17, ARSJ, SELL, ZC3H12C, ETV5, CCNJL, AASS, EPHA4, GRB14, VWA5A, TCN1, SLC6A14, CA4,
ATP1B1, CFB, MT-ATP6, ATXN1, MAMLD1, TFPI2, CDH12, C4A, BMERB1, CDSN, SERPINA5, APBB2, ASB9, CLDN9, KCNS3, TET2, UGDH, DPYSL2, LTBP1, SPATA13, ANTXR1, IRS1, COL3A1, TCEAL3, SUSD4,
NAV2, FNIP2, RAMP3, TNFRSF21, BCAN, GLI3, MT-ND1, FILIP1L, PWWP3B, ARHGAP36, DUSP10, PTPRG, TCHH, NCF2, SIGLEC15, PTPN21, LRP1B, ADAMTS9, TRPM2, BFSP1, FGD3, RALGAPA2, BCL2L11, NPY5R, CAV1,
TPBG, LCN2, ITGB8, ZDHHC22, MUC1, BEND7, TATDN2P3, NPY1R, MBOAT1, CDH18, IFITM1, AREG, FAXDC2, UGT2B15, MAT1A, HMCN1, STAT6, UHRF1, SERPINB8, OLFML3, CAPN13, TLR2, SLFN5, PRKCA, PTPRK

Down-regulated or lower (250):
NPR3, RAP1GAP, RPL39, AHRR, HAAO, MLLT11, CPQ, KNSTRN, CYP4F22, BTBD8, IGFBP3, GGT1, KIF20A, C1orf115, RIMS3, FRG2DP, CSTA, PDZD2, DNMT3B, CTD-2331H12.8, QPRT, IL19, HCAR1, MGST2, COA1,
ZNF177, CHRM1, KREMEN2, P2RY6, PAK3, ADCY7, IL20, ACTL8, PRC1, KIF12, PHLDB2, DLX2, SEC14L5, RPL26, ASTL, RPL17, HES1, RP11-463D19.2, ADIRF, F7, CBFA2T3, S1PR3, RNF114, CDKN1A, CHRM5,
KCND1, CGREF1, RHBDL2, RARRES2P10, BASP1, RPL23AP42, PLCH1, TNIK, MAGEA11, SP6, MUC5B, MAGEA3, B3GALT5, NOS1, POLH, DLX1, ARHGDIB, RNASEH1P1, S1PR5, TM4SF1, IRX3, ZNF750, ZNF827, JMJD6, HEBP1,
CBL, MGP, AKAP12, FAH, KIAA0040, PDRG1, ERLIN1, SLC3A2, INSYN1, ADAMTS1, ARHGEF37, TRPV6, GBP5, PCDHGA10, PTP4A3, PRDX1, ARHGEF26, EHF, CSAD, BLVRA, PRR15L, IARS1, PXMP4, MITF, GRIK4,
MARK1, MGLL, TSPYL2, CYP1A1, RPL36A-HNRNPH2, NDP, GDF15, NFIX, SLC7A5, EFHD1, ASNS, YJEFN3, EEF1A2, RASGRF1, RP11-347C12.1, RPL9, CHMP1B2P, NMU, SERPINI1, ACACB, SDC2, ROR1, SNCG, CDH19, SELENBP1,
PRR11, ST3GAL5, DCAF4L2, FER1L5, DUSP2, AHNAK2, KIF4A, GSDMB, NXPH4, SORD, BMP4, DDIT4, YARS1, RAB3D, CMBL, ALS2CL, L1CAM, P2RX2, C1QL4, DHRS2, PDZD4, STC1, TOMM7, RPS18, ABCC11,
RIMS2, PEG10, GUCY1A2, FAR2, SLC29A1, CDH10, CATSPER2, FKBP10, GH1, CANT1, ATP2C2, FSIP1, LDAF1, DUSP15, BCAM, AMOTL1, C9orf152, TMEM40, PTGES, TPX2, TMEM45B, KPNA2, RIPOR3, ABCC4, KLF13,
SLC44A5, RPS25, NUMBL, ASAP3, CCNB1, BORA, BNIP3, TNNT1, CKMT1B, FGFR4, IL24, MLKL, KIAA2012, ANTXR2, TRAF3IP2, PTTG1, AHNAK, DUSP5, RACGAP1, CRAT, DNAH10OS, AURKA, FITM2, TCEA3, UIMC1,
EDARADD, KCNMA1, ID2, PLS3, COX6C, CCDC150P1, GHR, C8orf76, NTHL1, C2orf69P2, PITPNM2, ABTB3, ZNF556, EAF2, TGFB3, MPP2, PADI2, TYRO3, CCDC9B, CKAP5, BMF, SYNE3, NKD2, AOPEP, GYG1,
ECI2, TCF4, IGFL4, NDRG1, FAM234B, ID3, ZNF233, EIF2S3B, PPARGC1B, DNAJC22, SCD, AQP11, GRK3, SNED1, HOXC4, LAMB1, STYK1, ARC, CDC42SE1, ERBB4, LCP1, THRSP, KCNJ11, SAMD11, CISH
